Set: Dnmt1-Associated Regulate Methylation Colon GSE58989 1
Species: Homo sapiens
Database: Enrichr library RNAseq Automatic GEO Signatures Human
Study: GSE58989
Set type: genes differentially expressed between conditions of a GEO RNA-seq study

Up-regulated or higher (250):
SYK, HIF3A, CHORDC1, GPAT2, LATS1, SEC14L5, JAG2, SPDYE22P, TMEM45A, TASOR2, KRT8P39, AF111168.1, DDI2, LCOR, FRMPD1, RGPD8, TET3, IGF2R, FSIP2, KBTBD8, CCDC190, INO80D, FLRT2, IGF2BP1, ZNF471,
GRB14, UNC80, TATDN2P2, MX2, TIPARP, PEG10, DGKH, ZNF782, RP11-474D14.2, ACADL, MAN2A1, NPY6RP, CDK6, TOX3, BMS1P22, TMEM33, HK2, NAA30, CYP3A5, RPL7P57, FZD1, TAS2R13, AFF4, ERMN, DOT1L,
CCDC138, STARD9, ZC3H11D, TCERG1, CCDC122, POLR1A, UPF1, RP11-153M7.3, THBS1, DICER1, CH17-258A22.4, SRCAP, WNK1, RP11-44D5.1, PARP15, MTRNR2L3, SMG1, CA2, RP1-224A6.8, SAFB2, CFAP69, AHRR, NOP58, ZBTB20, IPO4,
HCFC1, APC, UBR4, MED13, RPL23AP52, WDPCP, KIF19, NOTCH1, TMEM182, ZMYM6, UBE2J2, BORCS8, LDHAL6CP, TMED10P1, ERVW-1, VGLL3, LRRC58, PPIP5K2, HEATR9, GCLM, SCAF1, AMZ1, EIF5, MYLK3, MPP4,
RP11-744K17.8, PBOV1, ROBO1, SARDH, XAF1, FCRL5, SATB2, SAFB, NOPCHAP1, PRH1-PRR4, FAM241A, TMEM201, NFAT5, ZBTB37, LYAR, CCNB3P1, UNC13C, RSL1D1, SETD1A, PIK3AP1, PCLO, SUGT1, DENND1B, SHPRH, SRRM2,
SZT2, CFAP54, CYP1A1, CLUH, MARCHF1, UBN2, CCBE1, WIZ, NTRK2, ALDH8A1, GPC6, KCNMA1, ACOXL, KCNV1, GATAD2A, LSAMP, DRD2, SPEN, RICTOR, COBLL1, HERC2, SIK1, ZNF431, ARTN, PCSK5,
PDZD2, RPAP2, CCDC150, SHLD2P3, XPO4, SUCO, PUS7L, INTU, SLC16A7, NCOA1, LRRK1, TNRC6C, RBBP6, MAB21L2, FBXL18, POTEC, R3HDM1, ADAM32, RP11-823P9.3, SOX5, SHISA9, NKTR, RBM28, FAM228B, WIPF1,
SRSF4, PCDH19, CCDC144A, SON, AC000374.1, PPRC1, COL10A1, NRCAM, GABRB2, DGKE, LPP, PDPK2P, KYNU, RP11-1084J3.3, RP11-235E17.2, HS3ST3B1, LRP4, TCEA1P2, INTS1, RP11-124L9.2, NPIPB5, RP11-1023L17.2, SCN3A, BMP5, PROX1,
HLA-DQA1, OTOA, USP36, TTN, ANKRD36, HTR2B, HSPH1, MON2, FAM193A, MYBBP1A, GDAP2, AL023806.1, MTX3, PPARGC1B, DPP9, TEX35, LGR5, CYP46A1, CRYBG1, HELZ, SLCO3A1, ANKRD36B, PHC3, EYS, RP11-146B14.1,
UBR3, ZNF37A, FBRSL1, WNK2, HNRNPA1P54, CLTC, REL, CTD-2228K2.2, NRXN3, RIF1, ZNF714, DNAJC2, ASPNAT, CXCR4, SCG2, TNPO1, SSTR1, SACS, TMEM212, EMX1, LRIG1, LRRC70, FAM20A, GRIK3, CAMK4

Down-regulated or lower (250):
HLA-E, SEL1L3, S100P, ATP6V0A4, FN1, B2M, NGFR, MXRA7, AHNAK2, GADD45B, TCIRG1, VIM, AJUBA, FUT1, SEMA6A, GNAI2, ATOH8, PLA2G4A, DHRS3, SMAD6, SCD, NMRAL1, CXCL1, ACSS2, DDR1,
FREM1, KIAA0040, PLAAT3, SELENBP1, NMB, ANXA6, HEPHL1, DEFA6, ALDOC, HOXB6, LMO4, TEAD2, PNRC1, ASPSCR1, NXN, CTLA4, IL15, SLCO1B3, BMF, CLDN12, IER3, LARP6, ARHGEF19, DHX32, PRSS23,
ATF3, KAZALD1, ASS1, WIPI1, EFHD1, FGFBP1, CKLF, BDNF, QPCT, WLS, ABLIM2, IL17RD, PCSK9, IGFBP4, MPZL2, TP53INP1, PWWP3B, MYOM1, ACSF2, WFS1, KRT23, HDAC5, P4HA2, PHGDH, UTY,
LINC03040, PSPH, KRT6B, LAMB2, TCP11L2, GGH, SEMA3B, UBE2L6, CDH3, ARL4C, ADAM19, EPAS1, ERRFI1, GPT2, LGMN, ANKRA2, SPIN3, PLAU, ZNF607, KRT74, ID2, SERPINE2, H2AJ, TIMP1, AARS1,
CEACAM1, HEXB, DYNC1I1, GNG12, RP5-1187M17.10, ITGB5, ATF4, FGGY, ARSD, SLC34A2, TMEM98, SERPINB6, EIF4EBP1, TUBA1A, RIMS3, IGSF8, CBX4, CHMP2A, MDK, PTPRO, IER5L, BBC3, RP11-108M9.5, WDFY4, ACSL1,
SLC3A2, ATRAID, ABTB3, MARS1, RNF187, LY75, KCNJ9, ALDH2, MAL2, CHD5, DDIT4, SARS1, ICOS, VAV2, HPGD, FDFT1, INSIG1, HLA-B, ETV4, H1-6, FZD8, PBXIP1, CHAC1, DUSP6, KCTD15,
LTBP1, NPC2, TSPAN8, GLB1, CALB2, KLK6, NDRG1, SULT1E1, SPINT2, SMAGP, CTHRC1, DNASE2, MMP7, SLC1A4, TACSTD2, TSC22D3, NOTUM, FST, GBA1, HTN1, SMAD7, ID1, SESN2, FAM171A2, ALDH1A1,
AGR2, WIF1, TNFRSF1B, HIBADH, PMEPA1, CAPG, ARHGEF2, H4C15, DEPTOR, SLC16A3, ABCG1, FAM107B, ASNS, DDAH2, TMPRSS4, COL9A3, FERMT1, CYP24A1, PCK2, PADI1, SQOR, CST1, NIPSNAP1, CBX2, PYCR1,
RBP1, FADS2, HES1, CKAP4, KRT81, PPP2R2C, ALS2CL, H1-0, CARS1, FXYD3, TK2, TNFRSF10D, ISY1-RAB43, H2AZ1, APCDD1, LIF, NDUFAF1, TGFBR2, RPS4Y1, ID3, CDC25C, HEPH, TRIB3, TSTD1, PDE9A,
BHLHE40, ETS1, PSAT1, ANKH, PMAIP1, MALL, FDPS, S100A3, CBS, TGFBI, WSCD1, PDK4, CD70, IGFL1, IQGAP2, HLA-F, LGALS1, CAPRIN2, PIGV, DHRS2, SAT1, ITGA3, OAS1, SPATA20, ALK
